Organism: Homo sapiens
Source: Enrichr library HDSigDB Human 2021
Set type: gene signatures collected for Huntington's disease research
Resource: https://www.hdinhd.org/

Genes (701):
AASDH, ACAP3, ACBD5, ACSS1, ACSS3, ACTR3, ADAM23, ADCY5, ADCYAP1R1, ADGRV1, ADHFE1, AFDN, AGAP2, AGO2, AGPAT5, AIDA, AIFM3, AK3, AK4, AK4P3, AKT3, AMER2, ANAPC4, ANGPTL1, ANKDD1A,
ANKH, ANKIB1, ANKRD29, ANKRD44, ANKS1B, AP1G1, AP1M1, AP1S2, AP2A1, APBA1, APCDD1, APOOL, AQP4, ARB2A, ARHGAP20, ARHGAP42, ARHGAP5, ARHGEF26, ARHGEF7, ARID1B, ARID2, ARL6IP6, ARMC8, ARNT, ARRB1,
ASAP1, ASB6, ASH1L, ASPH, ASPHD2, ASPNAT, ASXL1, ASXL2, ATF7, B3GAT2, B4GALNT4, BBX, BCL11B, BCLAF3, BDH2, BHLHE23, BLOC1S5, BMPR1B, BRD10, BRSK2, BTBD7, C1QTNF4, CAB39L, CACNA1C, CACNA1E,
CALCOCO2, CALD1, CAMK2D, CAMTA1, CCAR1, CCDC14, CCDC152, CCDC3, CCDC50, CCDC59, CCNT1, CDC26, CDC42SE1, CDCA7, CDK13, CDK6, CELF4, CELF5, CEP85L, CFAP410, CFAP97, CHD2, CHD9, CHDH, CHRM1,
CHRNB2, CLIP3, CLK4, CMBL, CNTNAP3, CNTNAP3B, CNTNAP3C, CNTRL, COA5, COPS9, COX15, COX16, COX20, CPEB4, CPLX1, CPNE5, CRB1, CREB1, CREBRF, CREBZF, CRLS1, CRTAP, CTXN1, CWC27, CWF19L2,
CXXC5, CYBRD1, CYTH3, DAAM1, DAB2IP, DACH2, DAGLB, DCAF12, DCAF12L1, DCAF12L2, DCAKD, DCP1B, DCTN4, DDHD1, DENND6A, DENND6B, DGAT2, DGKZ, DHFR, DHFR2, DHX30, DIAPH3, DIPK2A, DIS3L2, DISP1,
DNAJC1, DNAJC5, DNAL1, DOK6, DPP10, DPY19L2, DPY19L2P1, DPY19L2P2, DPY19L4, DRC11, DSCAML1, DTNA, DUBR, DUSP8, EFR3B, EGLN3, EIF2AK4, EIF4E3, EIF4EBP2, ELAPOR1, ELK4, ENAH, ENTPD2, ENTR1, EPB41L4B,
EPC1, ERCC4, ERGIC2, ERICH3, ESCO1, EWSR1, F5, FAHD2A, FAHD2B, FAM120C, FAM167A, FAM181B, FAM199X, FAM204A, FAM221A, FAM228B, FARP1, FBLL1, FBXL16, FBXL18, FBXL3, FBXO16, FBXO8, FCHO2, FGD4,
FGFR1OP2, FHDC1, FIBIN, FIGN, FIZ1, FKBP11, FKBP14, FKRP, FLT4, FMN2, FMNL2, FNIP1, FOXO3, FOXP1, FRMD6, FSTL5, GABRG1, GALNT15, GALNT4, GAREM1, GAS5, GASK1A, GASK1B, GFM2, GID8,
GIGYF2, GKAP1, GLG1, GLI3, GLIS3, GLYCTK, GMCL1, GMCL2, GNA13, GNG12, GOLIM4, GOLM2, GOLT1A, GOPC, GPATCH2L, GPC6, GPR180, GPRC5B, GRAMD2B, GSPT1, GSTM3, GTF3C6, HBP1, HDHD2, HEPACAM,
HERPUD2, HES6, HID1, HIF3A, HMGB1, HNRNPD, HNRNPR, ICE2, IFNGR1, IGDCC4, IGFBPL1, IGSF9B, IL17D, IL17RB, IL17RD, INF2, ING3, INIP, INO80D, INSYN1, IPO8, IRAG1, IRF2BP2, ITGB8, ITPKB,
JMY, KANSL1, KAT6A, KATNBL1, KCNH3, KCNIP2, KCNK4, KCTD15, KCTD18, KCTD20, KCTD6, KDSR, KHDRBS3, KIAA1143, KIAA1958, KIF1B, KIF5A, KIF9, KIFC2, KLF3, KLHL24, KLHL5, KMT2C, KMT5B, KRR1,
KRTCAP2, LATS2, LCORL, LEPROT, LHFPL4, LIFR, LIN52, LINC-PINT, LIX1, LLPH, LMAN1, LONRF3, LPCAT4, LPP, LRATD1, LRIG2, LRP10, LRRC7, LRRC73, LRRTM1, LSAMP, LTBP3, LTN1, LYPD6, LYRM2,
MACO1, MAGEE1, MAML2, MAP3K13, MAP3K2, MAPDA, MARCHF4, MASP1, MAST4, MBD6, MBNL3, MDM4, MEGF10, METTL16, MGA, MGAT4A, MGME1, MIB1, MIF4GD, MIR30C2, MIR4435-2HG, MKNK1, MKX, MLLT1, MOB3B,
MON1B, MRPL27, MSI2, MTA3, MTARC2, MTHFD2L, MTMR3, MTPAP, MVB12A, MYLK, MYPOP, MZT1, NAA25, NADK2, NBAS, NCDN, NCS1, NDUFA10, NDUFS8, NEBL, NEO1, NETO1, NETO2, NFIA, NFIB,
NHS, NIN, NIPBL, NKTR, NLGN2, NLN, NMD3, NPAS3, NPL, NPM1, NSMCE1, NSUN6, NUB1, NUCKS1, NUDT12, NUDT14, NUMB, OARD1, OBSCN, OGFRL1, OMA1, ONECUT2, OSBPL11, OSGEPL1, OTOS,
PACRGL, PACS1, PALD1, PAN3, PANX2, PAPLN, PAQR8, PARP11, PARP8, PAX6, PCDHAC2, PCDHB7, PCGF5, PCYT1A, PDE11A, PDZD4, PFKFB2, PGGT1B, PHACTR2, PHACTR3, PHKB, PHOSPHO2, PHYHD1, PIGM, PIK3C2A,
PIRT, PITPNM2, PLA2G12A, PLEKHH2, PLIN5, PLPPR5, PLXNA2, PMP2, PNISR, PNKD, POC1B, POC1B-GALNT4, POGK, POLK, POLR3E, PON2, POU2F1, POU3F2, PPARA, PPARGC1B, PPID, PPM1A, PPM1K, PPP1R9B, PPP4R2,
PRDM16, PRKAA1, PRKAR2A, PRKCG, PRKD3, PRKG1, PRPF38A, PRRT1, PSAT1, PSD2, PTAR1, PTPN14, PTPN23, PTPN5, PWWP2B, QKI, QSER1, RAB10, RAB11FIP4, RAB12, RAB28, RAB34, RABL6, RAI1, RALGAPA2,
RASD2, RASL10B, RASSF4, RASSF8, RAVER2, RBAK, RBBP4, RBFOX3, RBM17, RELCH, REM2, REPIN1, RESF1, REV3L, REXO1, RFTN2, RFX3, RFX4, RFX7, RHOBTB3, RILPL2, RIPOR1, RMDN1, RNF123, RNF135,
RNF182, RNF19A, RNF20, RNPC3, RORA, RORB, RP9, RPL22L1, RPS6KA6, RRM2B, RSPO4, RSU1, SALL1, SAMD4B, SAV1, SCAF11, SCAMP4, SCN8A, SCRT1, SDCCAG8, SDK2, SEC22C, SELENOK, SEMA6B, SEPTIN2,
SERBP1, SERF2, SEZ6L2, SFPQ, SH2D5, SHANK3, SHISA7, SHISA9, SKA2, SLC14A1, SLC15A2, SLC15A4, SLC16A9, SLC18B1, SLC22A3, SLC24A4, SLC25A18, SLC25A36, SLC25A48, SLC32A1, SLC35F3, SLC38A9, SLC44A2, SLC7A2, SLFN5,
SMAD1, SMAD4, SMAD5, SMAD9, SNAPIN, SNHG5, SNRPN, SNURF, SNX5, SON, SOWAHA, SOX6, SP1, SP4, SPART, SPATC1L, SPIRE1, SPTBN1, SPTBN4, SPX, SREK1, SRGAP2, SRSF4, SSPN, SSR3,
ST6GALNAC3, ST7L, STARD7, STAU2, STK33, STON2, STOX1, STT3B, STX17, STX1B, STYX, SULF2, SUMF2, SUSD4, SVIP, SYCP3, SYNGAP1, SYNPO, SYNPO2, SYT3, SYT7, TAF15, TAF1D, TAOK1, TAPT1,
TATDN3, TBCD, TCF4, TCF7L2, TEAD1, TFCP2L1, TGFB2, TGFBR3, THOC2, TIAM2, TLCD5, TLE4, TMEM107, TMEM14B, TMEM14C, TMEM14DP, TMEM14EP, TMEM150C, TMEM167A, TMEM170A, TMEM204, TMEM216, TMEM229B, TMEM237, TMEM256,
TMEM267, TMEM63C, TMTC1, TNRC6B, TPBGL, TRIM13, TRMT13, TRNP1, TRPS1, TSHZ2, TTBK1, TTC14, TTC17, TTC9B, TTYH3, TWSG1, TXNL1, U2SURP, UBA6, UBE2T, UBN2, UBXN2A, UHRF1, ULK4, UQCRC2,
USF3, USP34, USP47, USP53, VPS13C, WAC, WDR11, WIPF3, WNK2, WTAP, YAP1, YJEFN3, YME1L1, YPEL1, ZBED6, ZBTB10, ZBTB20, ZBTB33, ZBTB34, ZBTB35, ZBTB41, ZBTB45, ZC3H12B, ZC3H12C, ZC3H18,
ZCCHC7, ZDHHC21, ZDHHC23, ZFAS1, ZFHX3, ZFP62, ZFP91, ZFYVE21, ZFYVE28, ZGRF1, ZHX1, ZMAT3, ZNF207, ZNF266, ZNF322, ZNF420, ZNF462, ZNF507, ZNF518A, ZNF521, ZNF561, ZNF562, ZNF652, ZNF777, ZNRF1,
ZNRF3

Set: HD Grade 4 Markers In Human Caudate Nucleus (HG-U133B) GSE3790
Study: GSE3790
